PTGDR
Homo sapiens, Harmonizome dataset LINCS L1000 CMAP CRISPR Knockout Consensus Signatures

prostaglandin D2 receptor (DP). This gene encodes a member of the guanine nucleotide-binding protein (G protein)-coupled receptor (GPCR) superfamily. The receptors are seven-pass transmembrane proteins that respond to extracellular cues and activate intracellular signal transduction pathways. This protein is reported to be a receptor for prostaglandin D2, which is a mediator of allergic inflammation and allergic airway inflammation in asthma. Alternative splicing results in multiple transcript variants. [provided by RefSeq, Jul 2013] (NCBI Entrez Gene Database, 5729)

Link: https://ncbi.nlm.nih.gov/gene/5729
Set type: gene perturbation
Association: gene-gene associations by differential expression of gene A following perturbation of gene B
Measurement: gene expression by L1000 assay

Increased expression (250):
TACSTD2, MMP7, S100P, GABRP, SLPI, LTF, LAMC2, DEFB1, SERPINA1, WASHC4, TNFSF10, ANXA3, CSTA, MSMB, KRT5, PRSS21, CLDN10, HERPUD1, KRT17, KYNU, DKK1, ALB, FXYD3, KRT23, PDGFC,
SERPINA5, ELF3, CADM1, DRC9, HSPB1, CCL20, SAT1, HS2ST1, CPD, SNHG32, SEMA3C, PMEPA1, BIRC3, KRT7, MUC16, HAL, GPM6B, CHPT1, PRAME, EPCAM, CTSV, MMP11, DDIT3, WNT5A, CYP1B1,
MYO1C, MPO, AGR2, TPD52L1, HOMER1, SIRT3, CLEC5A, QPCT, MNAT1, PRG2, EYA2, LCN2, UPK1B, KRT14, ARG1, ALCAM, MYBPC1, HSPA1A, RAMP1, CSRP3, GARS1, C5AR1, COCH, PLCB1, CASP7,
FOXC1, DHRS2, LEF1, ORM1, TM9SF3, TUT7, RIPK2, CDKN1A, PPM1H, LYPD1, MS4A3, MSLN, ANXA1, LY75, NCOA4, LIMS1, SH3YL1, MSX1, RPS5, DSP, PAN2, DEFA4, XPNPEP1, BCL2A1, CAPN3,
TSC22D1, BIK, S100A12, HSP90B1, FN1, RNASET2, CAMK2N1, ERGIC2, AHSG, ANO10, PPP3CA, TNFAIP3, IPO13, MYRF, TMC5, CETN2, RPP38, SOX4, NEDD4, TBC1D8, ATF4, ADD3, MRPL40, RBMS1, FGG,
FGA, SLC6A14, ATXN1, ERAP2, FZD6, F5, F13A1, FNTA, LBH, RBKS, KCNN4, ABCG1, ZMAT3, CRISP3, TSPAN31, KRT81, MRPS16, DNAJA3, CALML5, APOA2, MMP19, CFAP298, IL1R1, ABI1, OSBPL9,
GLIPR1, ALDH5A1, JAG1, IRS2, PLTP, EFHD1, GDI2, DLK1, PSMA5, RAB5B, PHF11, PSAP, STEAP1, ANO1, RGS10, SH3BGR, ITGB1BP1, IL6ST, MUC5AC, TSPAN8, ZFYVE16, KRCC1, POLDIP2, TLK1, FOLR1,
NFATC3, KLK11, EFHC1, MARCKS, S100A2, LRRC23, BPI, EIF2S2, SMARCA2, GREB1, SIM2, CD82, TCN1, RNASE3, VCAN, UTP14A, AQP9, MPHOSPH8, TTC3, RELB, H2BC5, PEBP1, POLR2I, HOMER2, CTBS,
ECM1, PAPSS1, SLC26A2, NCOA1, TUG1, AMIGO2, LAGE3, BID, FCN1, KLK6, DCLRE1C, KIF5B, APOC3, MT1X, CLTA, SNAP23, COG7, CD74, COMT, ZDHHC6, MOXD1, KRT15, BRINP3, SORD, SCEL,
MYB, DAZAP2, CLDN3, VNN1, HSPH1, SLC35A3, SH3GLB1, NCF2, ENTPD1, FGB, RFC5, OSR2, SERPINB2, TAF1D, MAGT1, CSTB, CYB5R1, BTG1, VTCN1, PSPC1, HPD, TREM1, STC2, APOL1, WFDC2

Decreased expression (250):
PLA2G2A, CXCL14, TIMM22, RGS5, LSM5, PCK1, PRKAR2B, HMGCS1, SLC4A4, XPO7, LGALS4, IGFBP6, ASS1, MUC2, PRDX2, CA2, FABP5, S100A4, GAL, FCGBP, PDGFD, BMP4, STMN2, MBOAT7, PTGS2,
SELENBP1, BEX1, IMPA2, SSBP2, L1TD1, CD36, SNCA, LPCAT1, INSM1, FIS1, SPRY2, GPX3, CLCA4, MMP1, CD320, TFF3, MMP3, MTCL1, CA4, REG1B, MAP7, MEOX2, CLCA1, SPRY4, TFF1,
FGL2, MAB21L2, GREM1, CLU, TMEM176B, PTGER4, CHGB, SPINK4, BEX4, RCAN2, MEN1, LMNB1, SHOX2, RTN2, PNMA2, NEFM, TNC, ITGA4, MARCHF3, PLSCR4, SERPINI1, COXFA4L2, ADGRF5, RPS4Y1, RET,
GAS1, PDGFRL, KRT20, ZG16, SEMA6A, KCNN2, MATN2, LY6E, CTSZ, CXCL9, SEL1L3, TENT4A, FAM30A, PPARG, NPTX2, GCG, LRP2, ARMCX1, RTN1, PLN, DPYSL2, SOX11, TIMP4, SPINK2, DDX3Y,
EIF1AY, P3H2, REG3A, TMEM158, FHL1, TSPAN12, MS4A12, SDC2, DNMT3B, GPX2, ISYNA1, RBPMS, SNX7, REG1A, DUSP5, AGTR1, NUDT11, CACNA2D2, CTNND1, ANGPT1, BEX3, GNG11, FABP4, TMSB15A, EEF1A2,
SLC6A8, OLFM1, GPA33, DCLK1, BMP2, AQP8, PKIA, ABCA8, RAP2B, NT5DC2, ANPEP, WDR7, HOPX, NID2, PMP22, THBD, RAP1GAP2, H2AX, BNIP3, PCSK1, FAM117A, ABCB6, EMP3, CEACAM7, LDOC1,
DOK5, NAA40, TOX3, TRIB2, KDR, PTPRC, NANOG, FGFR3, PLAT, ARHGAP44, AVL9, XYLT1, KIF1A, FAM13A, ZIC3, USP32P2, KCND3, COLEC12, DACT1, JUND, AKAP8, PLXNA2, ANOS1, ETFB, NELL2,
HNRNPM, LAT2, DDX39A, DPYD, INA, EPB41L3, LAMA4, KDM5D, FEN1, FZD5, MIR22HG, STX3, CRABP2, PLK1, CALD1, FASN, ZNF423, TMEM176A, CXCL2, CCL19, MYH11, HNRNPL, FZD2, CDK11A, NES,
ADGRL2, OLFM4, MAB21L1, CD177, CAND2, ATP1A2, SLC20A1, AHCYL2, SYNE2, PLK2, LIN28A, ELP5, DNMT3A, SNRNP40, NSG1, CTSD, FADS1, SH3BGRL3, MFAP2, DCK, NEAT1, SLIT2, TUBGCP3, LEFTY1, PTPRN2,
ZMIZ1, KIAA0930, GNG3, NREP, CELF2, ENPP2, ACKR3, OBSL1, FSTL1, ADORA2B, HMGB2, NQO2, TRHDE, FLT1, TRIM36, CHP2, FUT1, NR4A2, NECTIN3, ADAMTS1, JAG2, SERPINF1, ADAMTS3, FKBP1B, F2RL1
